Organism: Homo sapiens
Source: Harmonizome dataset LINCS L1000 CMAP CRISPR Knockout Consensus Signatures
Set type: gene perturbation
Association: gene-gene associations by differential expression of gene A following perturbation of gene B
Measurement: gene expression by L1000 assay

Increased expression (249):
CHP1, FCGBP, IKZF1, PCNA, RB1, ERAP2, PITX3, RUBCNL, AKR1B10, PRAME, POSTN, ADAMDEC1, NFKBIE, COG2, CHST2, PRR7, SLC4A4, RPS5, MMP12, RGS10, TMEM158, PI3, IGF2BP3, DPYD, PLOD2,
NT5E, BCL2A1, IKBKE, CALML3, H1-2, SRPX, POU4F1, EFEMP1, TSPAN7, UGT2B17, VEGFA, VWA8, STEAP1, PRKCQ, MAGEA3, HOPX, TMX4, EDN3, CAMK2N1, PDE8B, PRG2, QRSL1, NRCAM, MGP, NUP37,
KRT15, CA12, CIAO3, CXCL13, KLK10, PCDH9, CALD1, ESD, GYPC, P2RX5, BCHE, ARG1, SDHAF3, CD3D, SATB2, GPA33, LPAR6, ATP11B, FERMT1, IL2RG, GUCY2C, CEACAM1, SUCLG2, GALC, NXT1,
MME, ARHGAP15, SLC39A14, F12, AK4, CD69, RIOX2, CD177, RPL36, EPHX2, MPO, LCP2, CAV1, FGB, PWP1, HAL, DMD, CDH1, RLIG1, CYTL1, SERPINE2, KRT6A, GZMA, RELB, TSHR,
OPN3, CTNNB1, HLTF, CDCA4, MARCKS, EGLN1, PPP1R13B, GPX2, RFC3, PTGDR, ZEB1, WASHC4, PTTG1, JAG1, AKT3, ADGRE1, PRKDC, GINS1, IGFBP2, NUDT11, ACO1, TNFSF4, EXOSC8, DLEU1, SLC16A1,
GNG12, PITX1, SCD5, NOP53, CEACAM7, LGALS4, GALNT10, RXYLT1, GSAP, RUVBL2, FABP1, ALDH1A2, MREG, HDDC2, ACKR3, RPL29, ATP2B4, COG5, POU2AF1, EIF2D, PRSS21, SCN3A, MALL, CALB2, LYPLA1,
CLCA4, SIDT1, BIRC5, MT1X, TBXA2R, PRKAB1, PPP1CC, RRAS2, LAMA4, PCOLCE2, TICAM1, SSR3, TAL1, CALML4, CLIC3, IGFBP5, COMMD10, CCNA2, APOC2, TFDP2, FGG, SNRPD2, CXCL11, TBC1D31, PALLD,
MT1F, NRN1, FAM162A, NMB, PSMB3, GPR65, SPARCL1, KRR1, DCXR, COX11, P2RY14, IL33, RANBP1, INHBB, PRMT1, MRPS16, TESC, HPGDS, LYRM4, APLP2, FYB1, CCL5, SERPINA1, GSDMB, TM4SF20,
PYGB, COL3A1, CHPT1, CD48, DPH5, TRH, SLA, MTARC2, CCL20, SLC25A15, KRT6B, GPRASP1, CD3G, CHRNA3, POP5, COL15A1, PLS1, LPXN, CLDN8, TREM1, SMYD2, ASCL1, NSFL1C, HACD3, OPHN1,
HAMP, MSX1, HIRA, TCEA1, RARRES1, EIF5A, GABRP, SCML2, RHCG, PCK1, RPL10A, MAGEA12, APOO, OGFOD3, FXYD3, ERAP1, PAQR3, PLCB4, PDSS1, EHBP1, RCBTB2, PEX2, ZNF337, NTS

Decreased expression (249):
SIRT3, CFB, MAP7, SYT1, TLCD3A, ELN, ADI1, TBC1D9, COL11A1, SNAP25, CPB1, CLU, NR4A2, MN1, MEF2C, QPRT, ISG15, TPBG, DACH1, AZGP1, FOSB, AHR, TXNDC9, PPP1R3C, NPTX2,
TMSB15A, MB, NR4A1, NUSAP1, HIP1, ALCAM, RTN2, HMOX1, ATF3, TSPAN13, DAPK1, COMP, PTPN13, GAREM1, GAB2, BST2, MCL1, THBS4, DHRS2, BASP1, IRX5, FRY, ACTA1, IFI44L, DCLK1,
IFIT1, HSPB8, CYP1B1, PIP, MX1, SC5D, CD55, FOLR1, TNNI2, TACSTD2, HSPA1A, TGFBI, TNNT1, COL14A1, PPFIA1, PTGS2, TNFAIP6, APOLD1, ARMCX3, MAEA, IRF7, NXN, STK10, SEZ6L2, CADM1,
TBC1D8, PDZK1, CYP4B1, MICAL2, TNNC1, ADGRG2, SLC30A1, RAP1GAP2, HPN, H1-0, COQ8A, PXDN, TAC1, ATP6AP1, LPCAT1, WIPI1, EMP2, SPP1, DNAJC12, REEP1, MFAP3L, SH3YL1, IFI30, TOX3, PENK,
MGLL, SLC1A1, LRRC15, SLCO3A1, IFI6, MCOLN1, CUX1, RNASE1, RAPGEF5, SIX1, NEU1, EGR3, TTC39A, GPX7, OLFML2B, MYL2, DNM3, SEPTIN10, PRKCZ, SPON1, MOAP1, CTSD, PCSK6, PRRC2C, RYR1,
ANPEP, CDKN1A, NCOA3, RABAC1, S100A8, CCDC92, GRN, SEL1L3, TENT5A, MXD4, IFI44, RAB8A, LAMP1, EIF5B, KLF6, DUSP1, PIEZO2, IRF9, CHST15, INSR, ITGBL1, MMP2, PXDC1, GPX1, CRK,
LY6E, STK26, GAS1, MYO6, KRT7, ASS1, NDNF, CD63, ACP5, NEFM, CYB5A, MFAP4, KRT18, RNF103, SLC39A6, LYZ, TPSAB1, FAM110B, TOB1, PROM1, KCTD5, EEF1A2, KAZN, NRGN, ARPC1B,
ABHD3, TFAP2C, SLC38A1, NDE1, ASPN, NIT1, CTSA, HDAC5, CARMIL1, RYBP, LAMP5, SLC7A8, TNNC2, C11orf24, ADAM12, PPP1R15A, KCNS3, SLC20A1, SLC3A2, GPNMB, CTSZ, PDGFD, CDH11, LYPD1, NUMA1,
TMEM41B, ADCY9, OAS3, UCP2, MDK, GALNT6, RTN4, HMGN3, HGSNAT, FLT3, NNMT, CLDN10, KLHL41, DUSP4, DKK2, SH3BP4, S100A4, SIM2, ABHD6, NUDT9, FBP1, ADCY1, SARAF, ACTC1, BCAP31,
CRYAB, CDKN1C, SPON2, CPT1A, SOWAHC, REC8, TNS3, APOD, GOLPH3, PEG10, AQP3, PRDX2, TPP1, ABHD4, PLXNB2, SLC7A11, TMEM87A, CKM, MYL1, KCNK1, PHTF1, CITED2, BAZ2B, ZFAND5

Set: HSD17B2
hydroxysteroid (17-beta) dehydrogenase 2.  (NCBI Entrez Gene Database, 3294)
Link: https://ncbi.nlm.nih.gov/gene/3294
